Organism: Homo sapiens
Source: CM4AI KOLF21J CRISPRi Gene Perturbation Atlas, Harmonizome

Up-regulated genes (366):
A4GALT, ABCA13, ABCA9, ABCB11, ABRA, ACOT8, ADAM29, ADAM7, ADAMTSL2, ADAP2, ADGRE5, ADPRHL1, AGTPBP1, AKAP14, AKR1C1, ALDH3A2, ANKRD33, ANKRD45, ANKRD62, ANXA2, AQP6, ARHGAP17, ARHGDIG, ARL11, ARR3,
ARSI, ARV1, ARVCF, ATAD3C, ATF5, ATP2B2, AWAT1, BATF3, BBS9, BEAN1, BOLL, BRICD5, BRINP2, BTC, BTG4, C1orf105, C1QTNF12, C2orf78, C5AR1, CA7, CABP4, CACNA1E, CARD6, CARMIL3, CATSPERD,
CATSPERT, CCDC63, CCNL2, CD177, CD1D, CD36, CD9, CD96, CDS2, CEP19, CFAP100, CFHR5, CGAS, CHAD, CHADL, CHRNA6, CLDN15, CLIP4, CNR2, CNRIP1, CNTN2, CNTN5, CNTRL, COL6A6, CPSF3,
CPT1B, CRACDL, CRHBP, CRHR1, CSNK2A2IP, CTNNBIP1, CTSF, CXCL14, CYLD, CYP11A1, DAPL1, DAW1, DCAF4L1, DDX47, DDX60L, DHX8, DNAH10, DNAI1, EDN2, EIF2S3B, EIF3G, ELL2, EML4, ERAS, ERICH6B,
ESPNL, F13A1, FADS1, FAM163B, FAM194C, FAM3C, FAN1, FERMT3, FGFR2, FNTA, FRMPD1, FSCN1, FSD1L, GABRE, GALNT1, GARIN1A, GDF6, GDPGP1, GFY, GJA4, GJA9, GOLGA8H, GOLGA8J, GPR75, GPR82,
GPRC6A, GRHL3, GRM1, GUCY2D, GUCY2F, H3C13, H4C11, H4C13, HBA1, HEPHL1, HHIPL1, HIPK4, HLA-DPA1, HLA-G, HNF4A, HPGD, IBA57, ID1, IDI2, IFI16, IL11, IL11RA, IL15RA, IL1R1, INSYN1,
IRF4, IRF8, ITGB4, ITK, JAML, KCNH6, KCNJ8, KCNK15, KLHDC1, KLK6, LAMB4, LCN12, LGALS7B, LHCGR, LINC02798, LMO1, LOXHD1, LOXL2, LPCAT4, LRCH1, LRRC26, LRRC75B, LTB4R, LTC4S, LYPD1,
LYRM1, MAGEL2, MAP1LC3C, MAP3K19, MAP3K6, MED18, MFNG, MICAL2, MIMS1, MIXL1, MLN, MMP10, MOG, MROH6, MRPL53, MS4A4A, MST1R, MTG2, MUC6, MYO18B, NAGA, NEU4, NGB, NICN1, NLRP1,
NLRP2, NME8, NPHS2, NPIPA6, NPIPA7, NPY5R, NRN1, NTS, NUTM2B, NXPE2, OAS3, OR11H4, OR2A5, OR51I2, OVCH1, OXT, PABPC1L2B, PANO1, PAPOLB, PAX6, PCDH12, PCDHA2, PCDHA4, PCDHB12, PCDHB14,
PCDHB4, PCDHGA11, PCDHGA5, PCDHGB1, PDZD7, PEBP4, PENK, PFN4, PGLYRP1, PHLPP1, PITPNM3, PKHD1, PLA2G4B, PLAAT4, PLCXD1, PLCXD3, PLPPR4, PNMA2, PNMA8C, POF1B, POLE4, POU2AF1, PPFIA2, PPM1N, PPP1R36,
PRAM1, PRDM7, PRODH, PROZ, PRPF31, PRR18, PRSS37, PRSS53, PTPN5, PVALEF, PXMP4, RAB3IL1, RBM46, RGPD8, RGS21, RIF1, RRP12, RSPO1, RUNDC3A, RUSC1, S100B, SAE1, SAMD11, SBNO2, SCN2A,
SCN3B, SCNN1D, SDSL, SEC24C, SEC61B, SELENOV, SEMG1, SEPTIN4, SFRP5, SGSH, SH2D4B, SH3TC2, SHLD3, SIRPB2, SLC22A6, SLC23A3, SLC24A5, SLC26A6, SLC26A7, SLC2A7, SLC37A2, SLC38A11, SLC39A4, SLC60A2, SLC9C2,
SLCO2A1, SMARCD2, SMIM24, SMPDL3A, SNAI2, SND1, SNRK, SNX22, SPDYA, SPI1, SPRR2F, SPX, ST8SIA5, SULT6B1, SYT5, TBC1D9B, TCL1B, TEX11, TEX53, TINCR, TMC7, TMEM235, TMIE, TMPRSS6, TNC,
TNFRSF19, TNFSF9, TP63, TPPP3, TPRX1, TRDN, TSPO2, TTLL10, TULP1, UBE2L5, UBE2L6, UPK3BL2, UTP6, VRK3, VSTM2A, WNT3, WNT4, WRN, YPEL4, ZAR1L, ZBBX, ZBTB12, ZBTB46, ZBTB7C, ZFP92,
ZGLP1, ZIC1, ZMAT4, ZMYM4, ZNF3, ZNF324, ZNF324B, ZNF385A, ZNF431, ZNF557, ZNF658, ZNF710, ZNF774, ZNF830, ZNF843, ZPBP

Silenced gene: GINS4
